Organism: Homo sapiens
Source: Enrichr library RNAseq Automatic GEO Signatures Human
Set type: genes differentially expressed between conditions of a GEO RNA-seq study

Up-regulated or higher (250):
ABCA3, ABCB10, ADI1, ADIPOR1, ADSS2, AEN, AFG3L2, AGRN, ALDH16A1, AMBN, AMFR, ANXA3, AP3S2, APCDD1, APP, ARF1, ASTN1, ATF3, ATP2B4, ATP5F1A, ATP5PF, B3GALNT2, BATF3, BCKDHA, BLTP2,
BTBD6, C1orf198, C5orf63, CAD, CALR, CAPN2, CCNB1, CCT5, CDKN1A, CELSR3, CENPH, CEP192, CGA, CIB2, CLSTN2, CNIH4, COL12A1, COLEC12, COQ8A, CTDP1, CTSV, DEAF1, DEGS1, DESI2, DIS3L2,
DNASE1L1, DUSP5, EDC4, EFEMP1, EIF2D, EIF4G1, ELP2, ENAH, EPCAM, EPPK1, ESYT1, ETNK2, F11R, FADS1, FAM20B, FBXO4, FERMT1, FLNA, FLNB, FLVCR1, FN1, FOXQ1, FSCN1, GALNT2, GATA6,
GCN1, GLA, GLRX2, GLUL, GNAL, GNPAT, GOLGA2P7, GTPBP1, GUK1, H1-3, H2AC11, H2AC12, H2AC13, H2AC15, H2AC18, H2AC20, H2AC25, H2AC4, H2AC6, H2BC13, H2BC15, H2BC26, H3C10, H3C13, H3C4,
H4C1, H4C14, H4C2, H4C4, H4C8, HACD3, HAUS1, HES4, HLA-DQB1, HLCS, HSPA1B, IBA57, IDH3A, IFRD2, INHBE, IQGAP1, IRF2BP2, JMJD4, KCNK1, KDM5B, KDSR, KIF1A, KRT19, LAMA1, LAMA3,
LAMC1, LAYN, LCP1, LPGAT1, LYPD1, MAN2C1, MAP1A, MAZ, MCM2, MCM5, MOGS, MOXD1, MPI, MRPL36, MRPL39, MRPS11, MRPS27, MTARC1, MTHFS, MYH9, MYL12A, MYL12B, NDRG1, NDUFS4, NDUFS6,
NEFL, NEK7, NENF, NEU1, NFKBID, NFKBIZ, NGRN, NIBAN1, NID1, NOTCH2, NPNT, NRSN1, NSUN2, NTS, NUMA1, NUP133, NUP155, OVCA2, PARM1, PARP1, PARP6, PCSK6, PKM, PLCG2, PLLP,
PLXNA2, POLE, POLG, PPEF2, PPP4R1, PRAME, PRELID3A, PSMA4, PTCH2, PTTG1IP, PWP2, PYCR2, QSOX1, RAB31, RAB4A, RAC3, RASL10B, RBFA, RCCD1, RHOU, RINL, RNF138, RNPEP, RNY4P13, RPL17,
RPL4, RPP25, RPS17, SALL3, SAMD11, SBF1, SEC11A, SEC11C, SEH1L, SF3B3, SFRP2, SIPA1L2, SKP2, SLC66A2, SMYD2, SNAP47, SNRPE, SNX5, SOWAHB, SRP9, STT3A, SUB1, TARBP1, TBCE, TLE3,
TLNRD1, TMC5, TMEM107, TMEM183A, TNFRSF10D, TNFRSF11A, TNFRSF12A, TOMM20, TRAF4, TRIM11, TRIM58, TTC13, TTLL12, TUBB3, TUBB6, TXNL4A, UBE2S, UBR4, ULK3, UNC45A, UNC5B, URB2, VARS2, WDR74, ZNF75A

Down-regulated or lower (249):
ABCA5 AC005307.3 ADAM32 ADAMTSL3 ADGRV1 AKAP9 AL589743.1 ALDH1L2 ANKRD30BP2 ANKRD36 ANKRD36B ANKRD36C ARHGAP5 ARID1B ARMCX3 ARRDC4 ASTN2 ATM ATP7A ATRX ATXN1 B4GALNT2 BAZ1A BLOC1S6 BMS1P22
BRMS1L CACNA1H CCDC14 CCDC150 CCDC66 CCND1 CD99 CEBPE CENPE CEP290 CFAP54 CFL2 COCH COL2A1 CTC-435M10.3 CXXC4 CYP3A5 CYSLTR1 DAD1 DDHD1 DMTF1 DNAH11 DNTTIP2 DUXAP9 DYNC2H1
DZIP3 EDA EFR3A EIF1AX EIF2S3 EPB41L2 EPHA3 EPHA5 ETV1 FAM184A FAM228B FAM241A FAT4 FBXO15 FILIP1L FOXP1 FRK FSD1L FSIP2 G2E3 GDF7 GMPR2 GOLGA4 GPCPD1 GPR22
GPRIN3 HEATR5A HECTD1 HIF1A HLA-DQA1 HNRNPA1P54 HOXB6 HRNR IBTK IKZF2 INSIG1 KAT2B KCNE4 KDM6A KIAA1328 KIF18A KIF20B KPNA5 KTN1 KYNU LCORL LRCH2 LRP1B LRRC37A4P LRRN3
LRRTM4 LSAMP LUC7L3 MAB21L3 MAGEH1 MAN1A1 MAP7D2 MARCHF1 MBIP MCTP1 MED14 MID1 MIPOL1 MMS22L MYSM1 N4BP2L2 NAMPT NBDY NEDD1 NEDD4 NEDD8 NEMF NFIA NKTR NOL8
NOPCHAP1 NOVA1 NPIPB5 ODF2L OXA1L PAX9 PCDH19 PCDH9 PCLO PGM5P2 PHF14 PHF20L1 PHF3 PIK3CA PNISR POU5F2 PPIP5K2 PRKCH PRORP PRPS2 PRR4 PSME1 PTBP2 PTCHD1 PUM3
PYGO1 RAB9A RALGAPA1 RANBP17 RAPGEF6 RASA1 RBBP7 REV3L RIOK2 RORA RP11-146E13.5 RP11-244E17.1 RP11-641D5.1 RP11-749H20.3 RPAP2 RPS4X RPS6KA6 SCFD1 SCIN SCML1 SGO2 SHISA9 SHPRH SLC25A36 SLC25A6
SLC7A11 SMC3 SMG1P3 SNX6 SOD2 SOX5 SPRY4 SPTLC3 SRP54 ST8SIA4 STRN3 STS SULT1B1 SUMF1 TAB3 TAS2R30 TAS2R64P TBC1D32 TBC1D8B TBK1 TFPI TIGD1 TMBIM1 TMEM182 TMEM45A
TRMT5 TRPS1 TSPO TTN TUSC1 TXLNG UHRF2 USP15 USP9X VEGFC VPS13A VPS13C WDR89 WNK3 XAF1 ZDHHC17 ZEB1 ZEB2 ZFHX4 ZFX ZIK1 ZNF146 ZNF22 ZNF221 ZNF224
ZNF267 ZNF283 ZNF292 ZNF320 ZNF354C ZNF37A ZNF43 ZNF471 ZNF480 ZNF486 ZNF493 ZNF510 ZNF536 ZNF546 ZNF600 ZNF711 ZNF721 ZNF726 ZNF780A ZNF780B ZNF813 ZNF850 ZNF91 ZRANB2

Set: Perlman Nuclease Dis3L2 Cytoplasmic GSE82336 1
Study: GSE82336
